AD-15-VR38_1uM
Homo sapiens, Harmonizome dataset NIBR DRUG-seq U2OS MoA Box Gene Expression Profiles

Dose=1uM, (2S,4R)-N-[(2S)-6-amino-1-(1,3-benzoxazol-2-yl)-1-oxohexan-2-yl]-4-[(4-chlorophenyl)methoxy]-1-[2-(5-methyl-2-piperidin-4-yl-1,3-thiazol-4-yl)acetyl]pyrrolidine-2-carboxamide, trypsin inhibitor;Plasma Kallikrein (KLKB1) inhibitor;Prostasin (PRSS8) Inhibitor;Matriptase (ST14) inhibitor targeting PRSS8, ST14 (Novartis, 59014525)

Link: https://pubchem.ncbi.nlm.nih.gov/compound/59014525
Set type: drug perturbation
Association: gene-drug perturbation associations by differential expression of gene following drug perturbation
Measurement: gene expression by RNA-seq

Increased expression (3):
NOC4L UPP1 RPS13
